Organism: Homo sapiens
Source: Enrichr library LINCS L1000 Chem Pert Consensus Sigs
Set type: genes differentially expressed after treatment with a drug or compound
Resource: https://maayanlab.cloud/sigcom-lincs/#/Download

Up-regulated or higher (244):
JMJD6, ANKRD1, HTATIP2, HERC2, NGDN, AR, MAGEA6, POLR1D, LARS2, POP4, MAN1C1, POLE2, PAX5, ELANE, HMG20B, CHD7, GAS1, NOP2, TPH1, GGA3, CD40, MYC, AZU1, FZD2, CTSG,
IGBP1, MYB, APBB2, NUP85, EIF2B2, PCNA, ILF2, TMEM230, PIK3C2B, SCPEP1, TRAF5, SNCAIP, NCAPD2, FGF9, SRGN, LMO2, DUOX2, FTSJ3, RHOBTB3, HOMER3, PUF60, DUSP2, MAP7, SGK1, CRABP2,
APEX1, IPO13, SATB1, RPL10, IDH3B, MCOLN1, DDX21, CHEK1, IRS2, MRPL58, MCM10, IRAK3, HOXB7, ZNF107, SRSF6, RNASE2, ESR1, NDRG2, POP1, ATF5, IL13RA1, IRX5, ZFP36L2, IGLL1, PDZRN3,
MAVS, COL4A5, BORA, LUM, OLFM4, NAXD, SCGB2A1, SLC20A1, ROCK2, MKI67, SIK1, DEFA6, ZNF43, MXRA5, GJA1, PPFIBP2, GPATCH8, ADCY1, GNAS, FLAD1, TUBGCP3, LY75, MAGEA12, PRKD3, CCND2,
WT1, RNF138, NAA16, CDCA3, CTPS1, ANKRD10, PSMD12, TNFSF9, KIF18B, ATP5MG, STAG3, COG2, DLX2, HLA-DQA1, CCNB1IP1, WASHC4, POU2AF1, HBD, CA2, PMP22, DEFA5, CHGB, SRRT, KLC1, GABRP,
PAXBP1, RND3, EPB41L4B, SMAD1, E2F8, TES, KANSL2, HHEX, LSG1, CIAO3, POSTN, KIF20A, CPB1, REG1B, NOL11, WBP11, DACH1, HOXA10, KIF15, ACVR2A, NSFL1C, LSM5, ORC1, KLRB1, HACD1,
CTBP2, CDCA8, PCSK1, KRT19, HOXB6, QRSL1, ACTR5, HOXA11, CDC20, E2F6, BRD1, PRR15L, MRPL9, PLIN2, MAGEA3, RREB1, PDGFRA, CCNF, QPCT, MAGEB2, IMP3, TDG, LDHB, GEM, MYBL1,
NOP56, VCPKMT, DDX3X, TFAP2C, ITK, TBC1D4, SCGB1D2, DYNLT3, CDCA4, GRIA2, REG3A, UGT2B17, EPHB2, MLXIP, ARHGEF7, CDC25A, UTP14A, ABHD10, PRPF3, TP53I3, CTNND1, KLHL9, RBM6, S100A8, ZNF85,
SNRPB, ZNF202, PLAAT3, CBFA2T3, KIF4A, CSTF2T, MOK, JCHAIN, ESPL1, CHORDC1, ARHGDIB, MS4A3, RRS1, DNAJC12, SCGB2A2, NEUROD1, RTN1, MPO, SHROOM2, RBM26, CCNL1, TERF2, REG1A, CD200, ADO,
DNA2, FABP6, LEF1, PRAME, GINS1, NCAPH, CENPE, TRIM2, GABRE, KIF23, ARID5B, HSPA4, CEBPZ, ALKBH1, TASOR2, PANK2, VPS16, TCL1A, DDX56

Down-regulated or lower (249):
PRDX4, PTN, CYB5A, CYBA, MSMO1, ZNF586, IL7R, IL1R1, ALDOA, DLK1, CD59, FOXF1, ITPR3, ARPP19, GAA, FLOT2, KDM5D, GPX3, DDIT4, GRN, HMGCS1, CAP2, CYFIP2, GPM6B, NUPR1,
RHOC, CFI, IFI6, TF, GNB2, FSTL1, CX3CL1, BSG, BMP6, WDTC1, IMPA2, ALDH5A1, ABCC1, S100A2, ROBO1, AK4, SST, FLNA, HEY1, VAT1, CSTB, ERAP1, LAPTM4B, SPOCK1, KDELR1,
ABCC3, TIMP3, KCNJ15, STEAP1, SQLE, COCH, SLC4A4, NUCB2, CYP51A1, BCAS1, IFIT1, RBP1, ABLIM1, PCYOX1, AKR1B10, MAGT1, MBP, ABCC4, GPX2, CTSZ, ATP2B1, PCDH17, BNIP3L, FZD6, RAP2A,
SULT1C2, DNAJB9, TGFB1, LSP1, SLC1A1, IFRD2, SAT1, FGFBP1, TUBB2B, FHL1, OSBPL9, LYZ, PNMA2, FAM107A, UCHL1, LGMN, SLC7A5, PLD3, DAPK1, NKX3-1, DDX3Y, GUK1, SLC16A1, KDM5A, EMP3,
CTSL, R3HDM4, ENPP1, ANXA1, PNMA1, LPCAT1, CSRP1, KIFAP3, MAGED2, CAST, CBS, PSIP1, SERPINA3, ADIRF, SLC7A11, AP1S2, SERPINE2, SKAP2, RPS4Y1, TM4SF1, CLU, HPRT1, ICAM3, EIF4EBP1, UAP1,
TNIP1, GLUL, GCA, VDAC1, RGS10, KRAS, IFI44L, PEBP1, P4HA2, ARPC1B, SEMA3A, PDZD2, PEG3, AGR2, SIRT3, THBS4, PFKL, CTBS, P4HA1, F3, FKBP1B, BEX3, ACKR3, TM7SF3, TFPI,
ANXA3, SLC39A14, PDIA3, TGFBR2, ANXA5, SELENOW, FABP5, COXFA4L2, CD55, SPIN1, AXL, SYT1, INHBA, HIP1, ALDH1A1, C1QA, CP, KDELR3, HOMER1, MUC5B, ALDOC, OSMR, EIF1AY, COLEC12, TIMM17B,
CCNG2, SRC, FGFR4, GPI, AKR1C1, ID1, CRYAB, TGFA, CETN2, FBN2, TMEM100, TSPAN1, PLPP3, VWF, RNASET2, PPP1R3C, SCD, BAG2, HMOX1, PHGDH, DKK3, ISG15, DUSP3, GATM, PLEKHB1,
LBH, NDRG1, NR1D2, PTPRN2, VKORC1, DYNC1LI2, ALCAM, DUSP1, VCAM1, EIF5A, TSPAN8, CADM1, STOM, CPQ, SH3TC1, BHLHE41, SDC2, CXADR, ITM2C, ID4, GLG1, ACSL3, TAGLN2, MATN2, IFI27,
NANS, CHL1, F2RL1, AKR1C2, HERC5, BCAT1, TM9SF3, ATP7A, DHCR24, YIPF3, FAM162A, GUCY1A1, ITFG1, ZNF512B, MT1E, GPC3, PLLP, PENK, SLC25A1, ZC2HC1A, MT1M, SELENOP, TNFAIP6, LMAN1

Set: Enrofloxacin
